Gene list: CPC005 A549 24H-sc 19220-10.0
Species: Homo sapiens
Database: Enrichr library LINCS L1000 Chem Pert
Set type: genes differentially expressed after treatment with a drug or compound
Resource: https://clue.io/

Up-regulated or higher (64):
ABCC5, ABI2, ACBD3, ACD, ADAP1, ADGRG1, ADRA1A, ARHGAP12, ASB4, ATRAID, BAZ2A, CAST, CD163, CEBPZ, CLCNKB, COMMD8, CPNE6, CPOX, DBI, DDX4, DICER1, DNMT1, DYNC1LI2, ECPAS, EPHX2,
FBXO24, FFAR2, FKBP1A, FOXM1, FSD1, GINS2, GMFB, HSPA4, IER3, IGHMBP2, IL16, IPPK, IREB2, ITGB1BP1, ITGB5, ITSN1, KIAA0319L, LHX1, LRPAP1, MEAK7, NOTCH2, NPRL3, NUDT9, OSBPL7, PATJ,
PCBD1, PHKA1, PLPBP, PPIA, PRKG1, PSORS1C2, SNX11, STK38, TAPBPL, TBC1D1, TXNRD1, USP15, WDR7, XPNPEP1

Down-regulated or lower (38):
- ADAP2 (ArfGAP with dual PH domains 2)
- ADD3 (adducin 3)
- AFF1 (ALF transcription elongation factor 1)
- AMIGO2 (adhesion molecule with Ig like domain 2)
- AMMECR1 (AMMECR nuclear protein 1)
- AOAH (acyloxyacyl hydrolase)
- APEH (acylaminoacyl-peptide hydrolase)
- APOE (apolipoprotein E)
- ARL4C (ARF like GTPase 4C)
- ARPP19 (cAMP regulated phosphoprotein 19)
- ASMT (acetylserotonin O-methyltransferase)
- BAX (BCL2 associated X, apoptosis regulator)
- CASP10 (caspase 10)
- CCDC85B (coiled-coil domain containing 85B)
- CD47 (CD47 molecule)
- CHRNG (cholinergic receptor nicotinic gamma subunit)
- CORO2B (coronin 2B)
- CPS1 (carbamoyl-phosphate synthase 1)
- CPS1-IT1 (CPS1 intronic transcript 1)
- DEPDC5 (DEP domain containing 5, GATOR1 subcomplex subunit)
- DHRS2 (dehydrogenase/reductase 2)
- ERBIN (erbb2 interacting protein)
- GABRA4 (gamma-aminobutyric acid type A receptor subunit alpha4)
- GAR1 (GAR1 ribonucleoprotein)
- GOLGA2 (golgin A2)
- INPP1 (inositol polyphosphate-1-phosphatase)
- KIF14 (kinesin family member 14)
- MMP1 (matrix metallopeptidase 1)
- NALF2 (NALCN channel auxiliary factor 2)
- NXT1 (nuclear transport factor 2 like export factor 1)
- PRAF2 (PRA1 domain family member 2)
- REX1BD (required for excision 1-B domain containing)
- RRN3 (RNA polymerase I transcription factor RRN3)
- TOP2A (DNA topoisomerase II alpha)
- ZNF287 (zinc finger protein 287)
- ZNF821 (zinc finger protein 821)
- ZNF83 (zinc finger protein 83)
- ZNF862 (zinc finger protein 862)
